Nortriptyline-63 mg/kg in Water-Rat-Heart-5d
Rattus norvegicus, Enrichr library DrugMatrix

Set type: genes differentially expressed in rat or human cells and tissues after a compound
Resource: https://ntp.niehs.nih.gov/drugmatrix/

Up-regulated or higher (287):
Abcb6, Acaa2, Acad8, Ackr3, Acsl1, Actn2, Adamts1, Adora3, Auh, Ak3, Akr1b1, Alas1, Alpk3, Ankmy2, Ankrd10, Anxa5, Arhgap21, Asic3, Aspscr1, Asxl1, Atf3, Atp5mc2, Atp5mc3, Atp5mf, Atp5po,
Atp6v1f, Banf1, Barhl1, Baz1b, Bola1, Bola3, Brd2, Bri3, Btg2, C1h11orf58, Calm2, Camk1, Capn15, Casq2, Cav1, Cavin2, Ccdc141, Ccdc47, Ccl5, Ccng1, Cd36, Cd63, Cdv3l1, Chkb, Chrac1,
Cidea, Clns1a, Clpp, Cog2, Cope, Cops9, Coq10a, Coq3, Cox5a, Cox6a2, Cpt2, Cryab, Ctla2a, Cxxc5, Dapk1, Decr1, Dennd5a, Depp1, Dhrs7c, Dio1, Dlat, Dnaaf9, Dnlz, Dsp, Dstn,
Dusp11, Dusp2, Dusp5, Egln1, Ehd2, Eif3h, Esam, Exosc4, Faap24, Fgf9, Fh, Fkbp1a, Flna, Fmc1, Folr1, Fos, Fth1, Fzd5, G0s2, Gclm, Gfm1, Ghdc, Glod5, Gripap1, Grpel1,
Gsta2, Gypc, Hadh, Hadhb, Hdac5, Herpud1, Hmga2, Hrg, Hspb8, Hspe1, Ibsp, Id3, Idh3g, Ier2, Ifrd1, Inhbe, Ints13, Isca1, Isyna1, Itgb1bp2, Jade1, Jam2, Jun, Junb, Kcna2,
Kcnj8, Kgd4, Khdc4, Klf4, Kmt2b, Lage3, Lamp2, Ldhal1, Ldhb, Lmod2, LOC100910973, Lrpprc, Luc7l2, Maf1, Mag, Map1a, Map3k12, Map4k2, Mat2b, Mavs, Mcrip2, Mdh1, Mdh2, Me3, Med1,
Mfn2, Miga2, Mims1, Mlip, Mlycd, Mmp2, Mpst, Mrpl18, Mrps9, Msrb1, Mybpc3, Myl3, Ndel1, Ndufa10l1, Ndufa5, Ndufb10, Ndufb7, Ndufv2, Nedd4, Nedd8, Nek7, Nfkb1, Nipsnap1, Nlgn2, Nnt,
Nop53, Npm1, Nptxr, Nr0b2, Obscn, Oser1, Oxa1l, Papss1, Pcmtd2, Pdcd6ip, Pdk1, Pdp1, Pecr, Penk, Per1, Pfkm, Phlda1, Pklr, Pkp2, Pld2, Plin3, Plk2, Pnrc1, Pnrc2, Popdc1,
Popdc2, Ppargc1a, Ppif, Ppm1a, Ppp1cc, Ppp2ca, Ppp2r1b, Ppp3r1, Ppp4r3a, Prdx1, Prdx2, Prodh1, Psma1, Psma4, Psmb3, Psmb7, Psmc2, Psmd3, Psmd6, Ptcd3, Pyroxd2, Rack1, Rbm39, Rela, RGD1561181,
RGD1565889, Rheb, Rnasek, Rnpep, Rpl12, Rpl39, Rps15, Rrad, Rrp7a, Rtl8a, Scn4a, Scn7a, Sdhb, Serpini2, Sgcb, Shank3, Sik1, Slain2, Slc25a20, Slc25a3, Slc38a2, Slc4a1ap, Slco2b1, Sod1, Suclg1,
Swi5, Tacr1, Tagln2, Tarbp2, Tbca, Tie1, Timm13, Tle5, Tmed4, Tmed9, Tmem14c, Tmem82, Tnf, Tnfsf12, Tnni3, Tnni3k, Tns1, Tob2, Trim35, Tspan12, Ttc1, Ttn, Tuba1b, Tubgcp3, Txnip,
Ube2b, Ubqln4, Uqcrc2, Urod, Vegfa, Vim, Vps25, Vps29, Vps51, Zfp142, Zfp36, Zfp36l1

Down-regulated or lower (313):
Acadl Acadm Acads Acadvl Acat1 Acot13 Acta1 Actr10 Adam15 Adnp Adsl Agl Aifm1 Akap17a Akt1 Alas2 Aldh6a1 Alkbh3 Amfr Anp32e Aoc3 Ap1s2 Apoo Araf Arf4
Arid2 Arl6ip5 Atp1b1 Atp5f1a Atp5f1c Atp5f1d Atp5mc1 Atp5pb Atp6v0b Atp6v1c1 Babam2 Bach1 Bag1 Bag3 Baiap2 Bfar Bgn Brd4 Btbd1 Btf3 Bzw2 C18h18orf32 Cavin3 Ccdc167 Ccdc80
Ccn2 Ccnd2 Cct2 Ccz1 Cd74 Cdc5l Cdk11bl1 Cfl1 Chchd3 Chmp5 Chpt1 Chst10 Ciao2b Cisd1 Ckap5 Ckm Clpx Clu Cnn3 Coa5 Col5a3 Col6a1 Col6a3 Commd8 Cops2
Cops4 Cox10 Cox8b Cpd Cpt1b Csde1 Csrp3 Cstb Cul3 Dab2ip Dcn Ddit4l Dnpep Dram2 Dus1l Dync1i2 Dynlt3 Ece1 Eef1b2 Eef1g Eif3g Eln Emc2 Esd Etfb
Fam120a Fam162a Fech Fermt2 Fhl1 Fhl2 Fitm1 Fitm2 Gask1b Gbe1 Gda Glul Gnb1 Gpc1 Grn Gstp1 Guk1 Habp4 Hand1 Hbs1l Hcfc1r1 Hibadh Hk1 Hmgb2 Hmgn1
Hprt1 Hsbp1 Hspa4 Hspa5 Hspb3 Hspb6 Hspb7 Htra1 Htra3 Hypk Igfbp6 Inpp5a Iqsec2 Isg20l1 Jup Kank1 Kmt5c Krcc1 Lama4 Lamp1 Laptm4b Ldb3 Ldha Lgals1 Lgals3bp
Lhfpl6 Lman1 Lmcd1 LOC690109 Lrrfip1 Lrrfip2 Lsm14a Ltbp4 Lypla2 Lyve1 Macrod1 Mfge8 Mgp Mmp14 Mpc1 Mpp1 Mrfap1 Mrpl41 Mrpl45 Mrps30 Mrps35 Mrps7 Mtx2 Napa Ndufaf8
Ndufb11 Ndufb5 Ndufb8 Ndufs2 Ndufs7 Nexn Nme2 Nptn Nrep Nudt3 Nudt4 Osbpl9 Pabir1 Pacc1 Pacsin2 Pcolce Pcsk6 Pdcd6 Pde4dip Pdlim3 Pdlim5 Pfdn1 Pgap6 Pgm5 Phb2
Phpt1 Pkig Plec Pln Podxl Pofut2 Pole4 Postn Ppp1r18 Ppp1r3c Prph Ptpn11 Pts Pxmp2 Qki Ran Rarres2 Rbbp7 Rbm18 Rbm8a Rbpms2 Rere Retsat Rhot1 Rnase4
Rnf10 Rnps1 Rpl10 Rpl23 Rpl29 Rpl6 Rps10 Rps11 Rps17 Rps19 Rps20 Rps8 Rpsa Rsad2 S100a16 Sarnp Schip1 Sdcbp Sdhd Sec31a Selenof Selenop Septin2 Sert1 Sf3b2
Sh3bgr Sike1 Slc25a4 Sln Smap2 Smim8 Smpd1 Snrpb Snw1 Snx3 Sorbs1 Sparc Sparcl1 Spink8 Spop St3gal6 Stat3 Stmn1 Dst Sypl1 Tceal8 Tcf4 Tent4b Thada Timm10
Tm9sf2 Tmcc2 Tmem126a Tmem134 Tmem147 Tmem256 Tmem38a Tmem50b Tmod1 Tmod3 Tnfrsf12a Tpm1 Tpt1 Trak2 Triobp Tsc22d1 Tsen34 Tspan3 Tubb4b Tubb5 Txlnb Ube2f Ube2z Usf2 Vdac2
Vdac3 Vegfb Vmp1 Wbp1l Wdr1 Wdr83os Ybx3 Ywhag Zc3h15-ps3 Zeb1 Zfand6 Zfp180 Zfp330
